# BRD-K47878187

Organism: Homo sapiens
Source: Harmonizome dataset LINCS L1000 CMAP Chemical Perturbation Consensus Signatures
Set type: small molecule perturbation
Association: gene-small molecule associations by differential expression of gene following small molecule perturbation
Measurement: gene expression by L1000 assay

Increased expression (204):
MVB12B, ATP5F1B, LRRC14, KDM4C, PYCR1, REPIN1, TUT4, APBA2, DNAJC11, CD101, RPN2, CNP, NCAPD2, NUP98, C22orf46P, CD8A, G6PC2, NCAM1, MAPRE1, ERCC3, LDHB, SAXO6, TNRC6B, BSCL2, FASLG,
KLRG1, EIF3D, PSMD3, PUM1, PTGDR, TOX3, CEP104, ENTREP3, KLRK1, MGAT4C, PRMT2, LGR5, H2AX, SATB1, PLEKHB1, NPHP4, PGAP3, LMNB2, ZNF74, AQR, PLCH1, USP47, AGBL2, C2CD3, SETD2,
FARP1, KIF20A, RANBP10, DHX35, LYST, CHD4, KCNB1, GABRB1, ACIN1, EIF4H, GGA3, ZNF174, TARP, GSE1, RRAGA, KIF5B, TNPO3, DDX27, SLC25A6, CDC16, GLYR1, MED15, ZNF34, POLDIP3, COX8A,
PIAS1, FASTK, OTUB1, GPR162, TOP1, UPF3A, ARHGEF6, ATP5F1A, DLG3, ZNF280A, INCENP, IL2RB, SOSTDC1, MACROH2A1, KCNN2, TCF20, WNK1, CHD8, HAUS5, VAMP1, POLR1HASP, CD2, CKAP5, DHX32, ERCC6L,
MCM10, MELK, COPA, ANP32A, ASIC1, SEMA6A, MAP2K2, S100B, NCAPG2, KCNN3, RNPEP, LDB1, TMEM132A, USP24, CLCA4, BMS1, ACTL8, SPHK2, TUBBP5, PARP4, EPHX2, ARHGAP44, CEP350, STARD3, EIF6,
IDH2, TESMIN, TPX2, DPP6, RGS11, ARHGEF26, AP3D1, KIF20B, CATSPERB, INPP4A, KAT2A, HMGN1, DSCR4, ICMT, SOX11, CEP250, RHOT2, CHIA, SLC2A11, PCDH9, TSPOAP1, PCNT, HNRNPA1, DDX23, NAXD,
RPS28, FKBP2, GNA11, VCP, DCTN2, BRD2, ASIC3, ANKRD11, CNR1, SPOP, ACTR3B, UBE2Q1, M6PR, TXN2, HLA-DQA1, NEK9, NEU3, CYSLTR2, XKR8, NFS1, DMXL2, BCL11B, SNF8, MYL1, SNRNP70,
THOC2, WIPI2, HMGB1, WRAP73, PPIA, ADAMTSL3, IL17RA, USP29, POLQ, LRPAP1, GALNS, DNMT1, AGPAT1, BCAN, ADAMTS7, BECN1, ZNF446, ATF7IP, AGK, TEX2, DEPDC1, SPDL1, HMGXB3, PIEZO1, RAD54L2,
DNAI1, SNX1, NCR3, RNF123

Decreased expression (192):
GOLT1B MCUR1 MCL1 NXT1 EGR1 RMDN1 LIF IFNGR2 EGR3 APOC3 NAB1 SNRPG NUP93 PDCD2 TM2D3 VTN PAK1IP1 SEH1L ACVR1 VCPKMT MED28 C1D SLC25A32 APOA1 YIPF4
TNFRSF4 ACADL C4BPB GLRX2 TMEM267 ANGPTL8 AMBP RDH14 CRIPT HP LGALSL SERPINC1 CCN2 SNRPB2 TSLIG2 MMP19 CEBPG SERPINA3 THBS1 GNA15 XBP1 ERH NEUROD4 APOB SERTAD3
BCAS2 LAGE3 WDR41 C8G EGR2 CACNA1S FANCA SLC19A2 SERPINA10 SULT1C2 OR10H1 ABCA5 C5 SGCE TMEM185B PDLIM5 PDGFA TMEM208 PHLDA2 ANPEP PSMA6 ADH5 LSM6 TUBA8 DDA1
LAMTOR3 PTPN21 APOH LAMC2 LAMB3 ATP6V0B NCBP2 FGL1 F5 DNASE1L1 AADAC MCTS1 VPS72 DECR1 DUSP6 CPB2 JAM2 DNAJC22 IER3 EMP1 NTAQ1 HMGCS2 TM4SF5 ADAM17 FABP4
SERPINE1 SLC25A16 CTTN FGF21 PSMC6 CYP51A1 GSTO1 WDR43 HOXD3 COMMD3 SARS1 FRG1 TWIST1 TMEM165 SOCS2 PNO1 CCL1 PXDC1 GMFG CCDC6 SLC1A7 F2 SUPT7L IL36A NNMT
NUDT3 CDCA4 MED7 NRAS SPIDR PRDX4 MRPS10 BCL10 ZNF821 ACTL6A ENC1 DMAC2L PLCB1 BCAT1 VBP1 IL1R1 DMRT1 ASGR1 EEF1E1 NFKBIE INSL6 LRRC20 FKBP14 HSPBAP1 CHIC2
SPSB1 MRPL52 BHLHE40 SFT2D2 KRT23 PDYN C4BPA NFU1 MSMO1 ATXN3 FBXO22 IBA57 DDC RNF25 LMCD1 TCP11L1 CCDC90B CNIH4 DCN SRPRB EBNA1BP2 POLR3C DCTPP1 SEM1 SCCPDH
TIMM23 DKK1 NR4A1 ARG1 DERL2 RPL3L ELP3 PEG10 SMAD3 TMPRSS4 PKIA PRPH2 CCN4 ACSL1 PLA2G2A VEGFD SYNPO2L
